Organism: Homo sapiens
Source: Enrichr library LINCS L1000 Chem Pert
Set type: genes differentially expressed after treatment with a drug or compound
Resource: https://clue.io/

Up-regulated or higher (186):
HIGD2A, PTGDR, CDHR1, CENPC, C11ORF48, TANK, NAXD, ZBTB3, GRN, ARHGEF3, CSF3R, GHR, HADHA, MARS1, CBFA2T2, LOXL1, NPM1, RBM15B, ADCYAP1, GLP2R, KLHL21, ITPR1, NKAPD1, POU5F1P4, C11orf71,
GCFC2, ABCD3, EML3, MAP3K7, C2CD5, CEP76, PKP3, PHGDH, OLFML2B, EPOR, UGGT1, DDX28, UBE2C, CRKL, CEP104, HDC, KLF3-AS1, BATF, XPNPEP2, PSMA2, TCP10L3, CELF3, ZNF586, NRG1, TRIM13,
KBTBD11, ISYNA1, BAP1, ARHGAP28, ARHGEF6, APOE, APPBP2, ASB4, GABRB3, CYLD, AMZ2, JPT2, DGCR11, CCDC59, CEP72, ATP11A, ABRAXAS2, SUB1, EN1, GORASP2, SIRT3, AASS, CRTC1, REG1CP, PTPN21,
ADD3, CBLL1, PPP2R2D, DHTKD1, FBXO9, HSP90B1, DUSP5, ZC3H7B, EPS8L1, TNK2, COPZ2, MELK, ARHGAP35, KATNA1, CFH, PAX4, COL8A2, FOXC2, PPCDC, TLCD3A, DICER1, CACNG4, EDA, UTP14A, PRCP,
GOSR1, CD93, CAPN10, FBL, OSGIN1, ASRGL1, DPM2, CLCNKB, AAMDC, NPM3, HOMER2, PRG4, DTL, PLCE1, INVS, NPHP4, SYK, EOLA1, RNF34, ADH5, TMEM258, AKAP13, DERA, COL1A1, HSPH1,
ERLIN1, SORBS3, ZWINT, TAF4, AP2S1, CBX4, LAP3, HNF4G, PSMA7, ATAD2, AMT, CHD8, MYLK, CA12, CPLX2, ARHGAP33, ADAMTS8, SASH3, TRAF5, AZGP1P1, AK2, JUN, CACNG5, AQP8, C1QA,
CASP10, HIGD1B, ATP2A3, PTPN22, EGFR, HLF, CALM3, DBH, CALD1, CD44, CHMP6, APMAP, ITGB3, MBNL1, CCL25, ST8SIA3, ARL6IP1, KIR2DS5, XK, PTK2B, HIPK3, ITM2B, NOTCH1, OR10H2, SMYD3,
HNRNPA3, ACTB, BSPRY, SLC27A3, ECH1, SPACA9, MLNR, BRD2, SYNGR3, C5, GPR107

Down-regulated or lower (114):
- ABAT (4-aminobutyrate aminotransferase)
- ABCG1 (ATP binding cassette subfamily G member 1)
- ACOX1 (acyl-CoA oxidase 1)
- ACSBG1 (acyl-CoA synthetase bubblegum family member 1)
- AFF4 (ALF transcription elongation factor 4)
- AHCYL2 (adenosylhomocysteinase like 2)
- AKTIP (AKT interacting protein)
- ALDH7A1 (aldehyde dehydrogenase 7 family member A1)
- ANAPC5 (anaphase promoting complex subunit 5)
- AOX1 (aldehyde oxidase 1)
- APOBEC1 (apolipoprotein B mRNA editing enzyme catalytic subunit 1)
- ARPC5 (actin related protein 2/3 complex subunit 5)
- ASAP3 (ArfGAP with SH3 domain, ankyrin repeat and PH domain 3)
- ATP6V1C1 (ATPase H+ transporting V1 subunit C1)
- ATRAID (all-trans retinoic acid induced differentiation factor)
- ATXN2L (ataxin 2 like)
- AURKA (aurora kinase A)
- BAD (BCL2 associated agonist of cell death)
- BCAT1 (branched chain amino acid transaminase 1)
- BCKDHB (branched chain keto acid dehydrogenase E1 subunit beta)
- BEX4 (brain expressed X-linked 4)
- BLMH (bleomycin hydrolase)
- BLOC1S1 (biogenesis of lysosomal organelles complex 1 subunit 1)
- BNIP3L (BCL2 interacting protein 3 like)
- BRD4 (bromodomain containing 4)
- CALM1 (calmodulin 1)
- CALU (calumenin)
- CAPG (capping actin protein, gelsolin like)
- CAPNS1 (calpain small subunit 1)
- CAPRIN1 (cell cycle associated protein 1)
- CBX8 (chromobox 8)
- CCDC15 (coiled-coil domain containing 15)
- CCDC33 (coiled-coil domain containing 33)
- CCN2 (cellular communication network factor 2)
- CD24 (CD24 molecule)
- CD82 (CD82 molecule)
- CENPS (centromere protein S)
- CHL1 (cell adhesion molecule L1 like)
- CHST3 (carbohydrate sulfotransferase 3)
- CLIC4 (CLIC family member 4)
- COPB2 (coat protein complex I subunit beta 2)
- COPS7B (COP9 signalosome subunit 7B)
- COPS8 (COP9 signalosome subunit 8)
- CPNE6 (copine 6)
- CPOX (coproporphyrinogen oxidase)
- CSNK2A1 (casein kinase 2 alpha 1)
- CSPG4 (chondroitin sulfate proteoglycan 4)
- CSTF1 (cleavage stimulation factor subunit 1)
- DAXX (death domain associated protein)
- DCP1A (decapping mRNA 1A)
- DDX3X (DEAD-box helicase 3 X-linked)
- DDX47 (DEAD-box helicase 47)
- EGFR (epidermal growth factor receptor)
- EI24 (EI24 autophagy associated transmembrane protein)
- EIF4G1 (eukaryotic translation initiation factor 4 gamma 1)
- ENDOU (endonuclease, poly(U) specific)
- EPRS1 (glutamyl-prolyl-tRNA synthetase 1)
- EVA1B (eva-1 homolog B)
- FKBP4 (FKBP prolyl isomerase 4)
- GABRQ (gamma-aminobutyric acid type A receptor subunit theta)
- GAD1 (glutamate decarboxylase 1)
- GAL (galanin and GMAP prepropeptide)
- GNG12 (G protein subunit gamma 12)
- GNL3L (G protein nucleolar 3 like)
- GSTZ1 (glutathione S-transferase zeta 1)
- HAND2 (heart and neural crest derivatives expressed 2)
- HESX1 (HESX homeobox 1)
- HIF1AN (hypoxia inducible factor 1 subunit alpha inhibitor)
- HNRNPH2 (heterogeneous nuclear ribonucleoprotein H2)
- HS3ST1 (heparan sulfate-glucosamine 3-sulfotransferase 1)
- HUS1 (HUS1 checkpoint clamp component)
- ITGB4 (integrin subunit beta 4)
- KARS1 (lysyl-tRNA synthetase 1)
- KCNJ13 (potassium inwardly rectifying channel subfamily J member 13)
- KCNK7 (potassium two pore domain channel subfamily K member 7)
- KLK13 (kallikrein related peptidase 13)
- LHX1 (LIM homeobox 1)
- LPGAT1 (lysophosphatidylglycerol acyltransferase 1)
- LYRM1 (LYR motif containing 1)
- MAPKAPK2 (MAPK activated protein kinase 2)
- MTCL1 (microtubule crosslinking factor 1)
- NALF2 (NALCN channel auxiliary factor 2)
- NIBAN1 (niban apoptosis regulator 1)
- NPEPL1 (aminopeptidase like 1)
- NQO2 (N-ribosyldihydronicotinamide:quinone dehydrogenase 2)
- NR4A3 (nuclear receptor subfamily 4 group A member 3)
- NRCAM (neuronal cell adhesion molecule)
- NUP210 (nucleoporin 210)
- NUS1P3 (NUS1 pseudogene 3)
- ODR4 (odr-4 GPCR localization factor homolog)
- P4HA2 (prolyl 4-hydroxylase subunit alpha 2)
- PDE4DIP (phosphodiesterase 4D interacting protein)
- PLSCR2 (phospholipid scramblase 2)
- PLXNA1 (plexin A1)
- PMAIP1 (phorbol-12-myristate-13-acetate-induced protein 1)
- PPP1R14B (protein phosphatase 1 regulatory inhibitor subunit 14B)
- PRKACA (protein kinase cAMP-activated catalytic subunit alpha)
- PRKACB (protein kinase cAMP-activated catalytic subunit beta)
- RECK (reversion inducing cysteine rich protein with kazal motifs)
- REEP5 (receptor accessory protein 5)
- RGS5 (regulator of G protein signaling 5)
- RPL18 (ribosomal protein L18)
- RRAGA (Ras related GTP binding A)
- SESN1 (sestrin 1)
- SLC29A1 (solute carrier family 29 member 1 (Augustine blood group))
- SLC3A2 (solute carrier family 3 member 2)
- SLF2 (SMC5/6 complex localization factor 2)
- SMNDC1 (survival motor neuron domain containing 1)
- SOX11 (SRY-box transcription factor 11)
- SSTR3 (somatostatin receptor 3)
- STAT5B (signal transducer and activator of transcription 5B)
- TAT (tyrosine aminotransferase)
- TMEM109 (transmembrane protein 109)
- ZNF451 (zinc finger protein 451)

Set: CPC006 VCAP 6H-BRD-K56411643-10.0
